# Anaphase-Promoting Complex-Dependent Control Identity GSE122298 1

Organism: Homo sapiens
Source: Enrichr library RNAseq Automatic GEO Signatures Human
Set type: genes differentially expressed between conditions of a GEO RNA-seq study

Up-regulated or higher (250):
ABCA1, ACIN1, ACOXL, ACTA2, ACTL8, ACTN1, ADM, AEN, AFP, AHNAK, AJAP1, AL021546.6, AL078584.1, ALCAM, ANK1, ANK2, ANKRD33B, ANKRD37, ANKRD50, ANOS1, AP1S2, APAF1, ARC, ARL4A, ASCC3,
ATF3, ATN1, AUTS2, BAX, BBC3, BBS9, BDP1, BIVM-ERCC5, BMAL1, BTG2, C1QBP, CADPS2, CAMSAP2, CCDC144BP, CCNG1, CD24, CDC42BPG, CDH8, CDKN1A, CDRT15P1, CECR7, CENPE, CEP43, CFAP95, CGNL1,
CHN1, CHORDC1, CIC, CLSTN2, CNN3, COBL, CPSF6, CSTF3, CXCR2, CYFIP2, DCLK1, DDB2, DDIT4, DDX25, DDX3X, DGKK, DMPK, DNM3, DOK3, DPYSL3, DRAM1, DUSP14, E2F7, EDA2R, EFNB2,
EIF1AX, EIF4G2, ELAVL2, EPAS1, EPHA4, EPPK1, ERBB2, ETNK1, F2, FCRL5, FDXR, FLNA, FLNC, FLT1, FOSL1, FOXI3, GADD45A, GAPDH, GDF15, GLTP, GOLGA6A, GOLGA6D, GPC3, GPC4, GPI,
GPR176, GRHL3, GRIN2B, HERC5, HILPDA, HNRNPH1, HS3ST4, HS3ST5, HSPA1A, HSPA4L, ID2, IFRD1, IGSF9B, IKBIP, INPP5D, INTS6, IPO4, IRX2, ITGA3, ITGB1BP2, KCNC3, KDM3A, KIAA1217, KIF20B, KITLG,
KLHDC7A, KLHL4, KLKB1, LCAT, LDHA, LHFPL6, LZTS1, MAMDC4, MAP4K4, MAT2A, MDM2, MEGF10, MTCL1, MTRNR2L1, MTRNR2L12, MTRNR2L6, MTRNR2L8, MYRFL, NALCN, NCAM1, NCOR2, NECTIN3, NME1-NME2, NOP56, NOTCH1,
NTPCR, ODC1, OR7E12P, OTX2, PABPC1, PAPOLA, PBRM1, PBX1, PDLIM7, PER3, PFKFB3, PHACTR2, PHLDA3, PIMREG, PLK2, PLK3, PLS3, PLXNA4, PNN, POLH, POLR3G, POU3F1, PPM1D, PPP3CA, PPP4R3A,
PRDM1, PRDM14, PRKX, PRKY, PSMB10, PTBP3, PTP4A1, PTPRM, PTPRT, RAP2B, RELL2, RGS5, RND3, RP1-37E16.12, RP11-1280N14.3, RP11-512M8.5, RPS27L, RRM2B, RTL5, RYR1, RYR2, SESN1, SESN2, SHISA9, SHISAL1,
SLC12A4, SLC1A3, SLC2A6, SLC6A10P, SLC6A8, SORBS1, SOX11, SPMIP9, SRM, SRSF1, SRSF10, STARD4, STK17A, STON2, SULF2, SYT6, TAF1D, TAF4, TBX10, TCL1B, TIGAR, TLE4, TM4SF18, TMEM47, TNFRSF10D,
TNIK, TP53INP1, TPM1, TRAF4, TRIM22, TRIM24, TRPC4, TSPAN11, TTC13, TYMS, UNC5B, VAT1L, VCL, WDR1, WDR43, WWC3, YBX1, YBX3, ZFP36L2, ZIC2, ZIC3, ZMAT3, ZMAT4, ZNF470, ZNF488

Down-regulated or lower (250):
ABCC6, ACADS, ACTC1, ADCK2, ADRA2C, AGPAT3, ANKRD35, ANP32B, APOL2, ARPIN, ASNS, ATP1A2, ATP2A3, ATP8B3, BCL2L2, BST2, BTN3A2, C1orf54, C1RL, C3, CAMK1, CAPG, CARMIL2, CBLC, CCT4,
CCT7, CD74, CDC42EP1, CERCAM, CHST13, CLDN3, CLDN4, COCH, COL1A2, COL9A2, CORO2A, CPT1A, CSPG4, CTC-435M10.3, CYP27A1, DBNDD2, DFFA, DLL3, DMKN, DNASE2, DPEP1, DPP7, E2F2, ECHDC2, EEF1A2,
EEF1G, EEF2, EFEMP2, EHBP1L1, EIF3CL, ELMO3, EML3, EVA1B, EXOC3L2, FAM184A, FBXL16, FBXW4, FECH, FGD5, FLT4, FN3K, FNDC10, FNDC4, FSD1, FZD2, GCSHP5, GIPC3, GJA4, GLMP, GLT8D2,
GNAL, GNPDA1, GPRASP2, GPX7, GRIN2D, GSDMD, GSTK1, GSTM1, GSTO2, GYPC, H1-0, H6PD, HAX1, HLA-DOA, HRC, HS1BP3, HSPA12B, HTATIP2, IFNGR2, IGLON5, ISG15, ITPKB, JDP2, LEFTY2, LENG9,
LETMD1, LGALS3BP, LHFPL4, LOC102724594, LRRC4B, M1AP, MACROH2A2, MADCAM1, MELTF, MFSD1, MMP14, MMP9, MRPL45, MYH14, MYO15B, MYT1, NAGPA, NCS1, NFE2L3, NHERF2, NPR2, NPTX1, NT5M, OGDHL, OPLAH,
PACSIN1, PAK6, PALM3, PARP14, PARP9, PCK2, PDZK1P1, PLBD1, PLEKHG4, PODXL2, POGLUT3, PROB1, PROCR, PRRT1, PSMB8, PTP4A3, PTPN18, PTPN6, RACK1, RASGRP2, RILP, RIPOR1, RNF220, ROBO3, RP11-146B14.1,
RP11-359E7.3, RP5-1028K7.3, RPL10A, RPL11, RPL13, RPL15, RPL17, RPL18, RPL22L1, RPL23, RPL24, RPL26, RPL27, RPL29, RPL3, RPL31, RPL32, RPL34, RPL35, RPL35A, RPL36, RPL36A, RPL37, RPL37A, RPL38,
RPL39, RPL41, RPL5, RPL6, RPL7, RPL7A, RPL7L1, RPL9, RPL9P8, RPS10, RPS14, RPS15, RPS15A, RPS17, RPS18, RPS24, RPS3, RPS3A, RPS4X, RPS4Y1, RPS6, RPS7, RPS8, SAMD1, SCARA3,
SELENBP1, SH2D4A, SHMT2, SLC43A1, SMAD6, SMIM11B, SNRPB, SOCS2, SPART, SPOCK2, SPR, SRD5A3, SSC4D, SSH3, ST6GALNAC6, ST8SIA5, STAT5A, STBD1, SUMF2, SYCP2L, SYNPO, TAP1, THBS4, THNSL2, TK2,
TMBIM1, TMEM121, TMEM200B, TMEM54, TNFSF12, TNNI3, TRIM16L, TRIM47, TRIM56, TSPO, TSPYL3, TWIST2, UAP1L1, USP3, VASH1, WARS1, WDR24, WDR5, WDR86, WFDC2, WIPF3, YBX2, ZNF469, ZNF514, ZNF516

Study: GSE122298
